# GSE135842 0 V 3 DOXORUBICIN HUMAN

Organism: Homo sapiens
Source: Enrichr library RummaGEO DrugPerturbations 2025
Set type: genes differentially expressed after treatment with a drug or compound
Resource: https://rummageo.com/

Up-regulated or higher (30):
- ZNF25 (zinc finger protein 25)
- ABITRAM (actin binding transcription modulator)
- ERG28 (ergosterol biosynthesis 28 homolog)
- CFH (complement factor H)
- FAM222B (family with sequence similarity 222 member B)
- ARHGEF6 (Rac/Cdc42 guanine nucleotide exchange factor 6)
- GSTA4 (glutathione S-transferase alpha 4)
- MEF2C (myocyte enhancer factor 2C)
- GBP4 (guanylate binding protein 4)
- APOLD1 (apolipoprotein L domain containing 1)
- RHOJ (ras homolog family member J)
- FGF1 (fibroblast growth factor 1)
- ALDH7A1 (aldehyde dehydrogenase 7 family member A1)
- PTN (pleiotrophin)
- PEG10 (paternally expressed 10)
- BCAM (basal cell adhesion molecule (Lutheran blood group))
- TMCO1 (transmembrane and coiled-coil domains 1)
- MOXD1 (monooxygenase DBH like 1)
- STRADB (STE20 related adaptor beta)
- BIRC3 (baculoviral IAP repeat containing 3)
- ELAVL3 (ELAV like RNA binding protein 3)
- ZNF519 (zinc finger protein 519)
- APLP2 (amyloid beta precursor like protein 2)
- TRIML2 (tripartite motif family like 2)
- SPANXB1 (SPANX family member B1)
- MDK (midkine)
- STMN1 (stathmin 1)
- SAMD9L (sterile alpha motif domain containing 9 like)
- CDC50A (cell division cycle 50 P4-ATPase accessory subunit A)
- DHRS2 (dehydrogenase/reductase 2)

Down-regulated or lower (58):
- AMPD3 (adenosine monophosphate deaminase 3)
- C3 (complement C3)
- CCND1 (cyclin D1)
- CDCP1 (CUB domain containing protein 1)
- CLCF1 (cardiotrophin like cytokine factor 1)
- COL4A1 (collagen type IV alpha 1 chain)
- COL5A3 (collagen type V alpha 3 chain)
- COL6A1 (collagen type VI alpha 1 chain)
- CSF2 (colony stimulating factor 2)
- CSF3 (colony stimulating factor 3)
- CXCL5 (C-X-C motif chemokine ligand 5)
- CXCL6 (C-X-C motif chemokine ligand 6)
- DGCR2 (DiGeorge syndrome critical region gene 2)
- DTNA (dystrobrevin alpha)
- ERGIC1 (endoplasmic reticulum-golgi intermediate compartment 1)
- FJX1 (four-jointed box kinase 1)
- FOXQ1 (forkhead box Q1)
- GRPEL1 (GrpE like 1, mitochondrial)
- HM13 (histocompatibility minor 13)
- HSD17B2 (hydroxysteroid 17-beta dehydrogenase 2)
- IER3 (immediate early response 3)
- IL11 (interleukin 11)
- IL1B (interleukin 1 beta)
- IL24 (interleukin 24)
- IL6 (interleukin 6)
- IRAK2 (interleukin 1 receptor associated kinase 2)
- KRTAP1-5 (keratin associated protein 1-5)
- KRTAP3-1 (keratin associated protein 3-1)
- LONP1 (lon peptidase 1, mitochondrial)
- MEOX1 (mesenchyme homeobox 1)
- MMP1 (matrix metallopeptidase 1)
- MMP10 (matrix metallopeptidase 10)
- MMP3 (matrix metallopeptidase 3)
- NFKBIZ (NFKB inhibitor zeta)
- NRG1 (neuregulin 1)
- OSMR (oncostatin M receptor)
- PRR16 (proline rich 16)
- PTGS1 (prostaglandin-endoperoxide synthase 1)
- RAB3B (RAB3B, member RAS oncogene family)
- RBL1 (RB transcriptional corepressor like 1)
- SEC14L2 (SEC14 like lipid binding 2)
- SERPINB2 (serpin family B member 2)
- SERPINE1 (serpin family E member 1)
- SHC3 (SHC adaptor protein 3)
- SLCO2A1 (solute carrier organic anion transporter family member 2A1)
- SOCS3 (suppressor of cytokine signaling 3)
- SPRY2 (sprouty RTK signaling antagonist 2)
- SURF6 (surfeit 6)
- TCIM (transcriptional and immune response regulator)
- TGM2 (transglutaminase 2)
- TMEM158 (transmembrane protein 158)
- TMEM80 (transmembrane protein 80)
- TNFRSF21 (TNF receptor superfamily member 21)
- TPRG1L (tumor protein p63 regulated 1 like)
- UBIAD1 (UbiA prenyltransferase domain containing 1)
- WBP1L (WW domain binding protein 1 like)
- WLS (Wnt ligand secretion mediator)
- WNK4 (WNK lysine deficient protein kinase 4)

Study: GSE135842
